# JP1302

Organism: Homo sapiens
Source: Enrichr library Proteomics Drug Atlas 2023
Set type: proteins whose abundance changes after treatment with a compound
Resource: https://www.nature.com/articles/s41587-022-01539-0

Up-regulated or higher (148):
LRRCC1 CCDC66 DST TCOF1 GUK1 UBE2S CRIP2 TSPAN3 F2RL1 HBA1 NCOA4 FHIT ADIPOR1 ZNF618 SELENOK NME4 F5 ZNF525 ZDHHC2 SERINC1 FHL1 TMEM184C HAL NUCKS1 EI24
TMC4 MMADHC GLMP PLEKHB2 TMUB1 TNFRSF10B LINS1 PDCD5 TAX1BP1 SPPL2A TMEM59 F2 METTL22 PSEN2 TUBAL3 QSOX1 ARPC1A IGFBP3 CCDC73 CLU TNFRSF10D PPP1R11 CD63 CCDC57 SLC39A3
SLC39A8 MCOLN1 EMP3 AKT1S1 TGFB1 SELENOW KDELR1 PLEK TAGLN MYBL2 ITM2C ANO1 REV3L SLC25A23 INHBA DYSF CERK MYDGF LPCAT3 BID CREG1 PCBD1 MSRB2 CKM TMPO
F13A1 GALNT13 PTDSS1 C1QTNF3 AZGP1 NECTIN3 RTN1 TIMP3 LYRM1 NDFIP2 VTN SERPINB8 SPINT2 PIGW SLC9A7 PDE9A APOB APLP2 HGFAC CRTC2 KDELR2 BAHCC1 IL10RB GCSH CBR1
CCDC158 SLC7A5 FAT2 CCN2 TMOD2 PRG4 THBS1 RYK RNASE4 CORO1C FGFR4 RHOD TP53 APOE SELENOI TTN SMO FITM2 APP ZDHHC20 PPME1 ITM2B FSIP2 RAP1B GLUL
HSPA8 TNNI3 SLC12A5 ACTN4 BRD9 ATP5F1B CD81 IGFBP5 TMEM260 SLC43A2 NBR1 FN1 IFNGR1 SOCS2 TBC1D16 PAH ESYT2 LRP10 TYMP FOXM1 SLC39A4 MAP1LC3B2 PPP1R14B

Down-regulated or lower (144):
- NOL7 (nucleolar protein 7)
- NIFK (nucleolar protein interacting with the FHA domain of MKI67)
- ZFAND6 (zinc finger AN1-type containing 6)
- DCAF13 (DDB1 and CUL4 associated factor 13)
- GNL3 (G protein nucleolar 3)
- GMNN (geminin DNA replication inhibitor)
- CDKN1A (cyclin dependent kinase inhibitor 1A)
- CXXC5 (CXXC finger protein 5)
- H1-0 (H1.0 linker histone)
- LLPH (LLP homolog, long-term synaptic facilitation factor)
- COQ4 (coenzyme Q4)
- FUCA1 (alpha-L-fucosidase 1)
- MSX1 (msh homeobox 1)
- NFE2L2 (NFE2 like bZIP transcription factor 2)
- OSER1 (oxidative stress responsive serine rich 1)
- CDC25A (cell division cycle 25A)
- CCDC137 (coiled-coil domain containing 137)
- KLHL11 (kelch like family member 11)
- MDM2 (MDM2 proto-oncogene)
- PDCD4 (programmed cell death 4)
- KCTD21 (potassium channel tetramerization domain containing 21)
- ZNF165 (zinc finger protein 165)
- CDC25B (cell division cycle 25B)
- FCF1 (FCF1 rRNA-processing protein)
- JARID2 (jumonji and AT-rich interaction domain containing 2)
- REST (RE1 silencing transcription factor)
- THAP1 (THAP domain containing 1)
- ZCCHC9 (zinc finger CCHC-type containing 9)
- FYTTD1 (forty-two-three domain containing 1)
- ZBED6 (zinc finger BED-type containing 6)
- FEM1C (fem-1 homolog C)
- ASH1L (ASH1 like histone lysine methyltransferase)
- TSPYL1 (TSPY like 1)
- FEM1A (fem-1 homolog A)
- PDCD11 (programmed cell death 11)
- KLF5 (KLF transcription factor 5)
- SOX13 (SRY-box transcription factor 13)
- H1-3 (H1.3 linker histone, cluster member)
- GPBP1 (GC-rich promoter binding protein 1)
- RPL7L1 (ribosomal protein L7 like 1)
- HOXB4 (homeobox B4)
- HP1BP3 (heterochromatin protein 1 binding protein 3)
- HHEX (hematopoietically expressed homeobox)
- TOB2 (transducer of ERBB2, 2)
- ZNF16 (zinc finger protein 16)
- ANKEF1 (ankyrin repeat and EF-hand domain containing 1)
- ZBED5 (zinc finger BED-type containing 5)
- ELF3 (E74 like ETS transcription factor 3)
- KLF13 (KLF transcription factor 13)
- ZNF518A (zinc finger protein 518A)
- PSRC1 (proline and serine rich coiled-coil 1)
- CCNF (cyclin F)
- WEE1 (WEE1 G2 checkpoint kinase)
- NSA2 (NSA2 ribosome biogenesis factor)
- ZFAND3 (zinc finger AN1-type containing 3)
- DDX56 (DEAD-box helicase 56)
- ESCO2 (establishment of sister chromatid cohesion N-acetyltransferase 2)
- KLHL21 (kelch like family member 21)
- RPF1 (ribosome production factor 1 homolog)
- MT2A (metallothionein 2A)
- PPRC1 (PPARG related coactivator 1)
- DEDD (death effector domain containing)
- CDC6 (cell division cycle 6)
- USP37 (ubiquitin specific peptidase 37)
- ZNF770 (zinc finger protein 770)
- MCL1 (MCL1 apoptosis regulator, BCL2 family member)
- PIWIL2 (piwi like RNA-mediated gene silencing 2)
- WDR46 (WD repeat domain 46)
- NR1D1 (nuclear receptor subfamily 1 group D member 1)
- ZNF593 (zinc finger protein 593)
- TRIB1 (tribbles pseudokinase 1)
- UTP11 (UTP11 small subunit processome component)
- NOP53 (NOP53 ribosome biogenesis factor)
- AEBP2 (AE binding protein 2)
- SPATA2L (spermatogenesis associated 2 like)
- UTP14A (UTP14A small subunit processome component)
- MKNK2 (MAPK interacting serine/threonine kinase 2)
- JUN (Jun proto-oncogene, AP-1 transcription factor subunit)
- LGMN (legumain)
- H1-5 (H1.5 linker histone, cluster member)
- CEBPB (CCAAT enhancer binding protein beta)
- RRP36 (ribosomal RNA processing 36)
- SMAD3 (SMAD family member 3)
- ZNF121 (zinc finger protein 121)
- NOVA2 (NOVA alternative splicing regulator 2)
- UTP6 (UTP6 small subunit processome component)
- RPUSD4 (RNA pseudouridine synthase D4)
- PNKD (PNKD metallo-beta-lactamase domain containing)
- POLDIP3 (DNA polymerase delta interacting protein 3)
- H1-2 (H1.2 linker histone, cluster member)
- ZC3H3 (zinc finger CCCH-type containing 3)
- ODC1 (ornithine decarboxylase 1)
- ARHGAP11A (Rho GTPase activating protein 11A)
- KMT5A (lysine methyltransferase 5A)
- KIF18B (kinesin family member 18B)
- ZFP36L2 (ZFP36 like 2 zinc finger CCCH-type)
- PPP1R15B (protein phosphatase 1 regulatory subunit 15B)
- E2F8 (E2F transcription factor 8)
- ZBED2 (zinc finger BED-type containing 2)
- SCAND1 (SCAN domain containing 1)
- FRMD6 (FERM domain containing 6)
- TGIF1 (TGFB induced factor homeobox 1)
- SURF6 (surfeit 6)
- SLC35B1 (solute carrier family 35 member B1)
- IFFO1 (intermediate filament family orphan 1)
- POLR2A (RNA polymerase II subunit A)
- YY1AP1 (YY1 associated protein 1)
- E2F3 (E2F transcription factor 3)
- ZFAND5 (zinc finger AN1-type containing 5)
- CCDC59 (coiled-coil domain containing 59)
- TMEM242 (transmembrane protein 242)
- BHLHA15 (basic helix-loop-helix family member a15)
- DUSP6 (dual specificity phosphatase 6)
- CCNA2 (cyclin A2)
- RBIS (ribosomal biogenesis factor)
- RSL1D1 (ribosomal L1 domain containing 1)
- RPS19BP1 (ribosomal protein S19 binding protein 1)
- ZNF205 (zinc finger protein 205)
- PIAS4 (protein inhibitor of activated STAT 4)
- ZNF555 (zinc finger protein 555)
- CREBZF (CREB/ATF bZIP transcription factor)
- TIMM23 (translocase of inner mitochondrial membrane 23)
- H1-4 (H1.4 linker histone, cluster member)
- PHF13 (PHD finger protein 13)
- NOP16 (NOP16 nucleolar protein)
- AEN (apoptosis enhancing nuclease)
- ZXDC (ZXD family zinc finger C)
- FBXO5 (F-box protein 5)
- ASPM (assembly factor for spindle microtubules)
- ENC1 (ectodermal-neural cortex 1)
- AKIRIN2 (akirin 2)
- TIMM23B (translocase of inner mitochondrial membrane 23 homolog B)
- HSF2 (heat shock transcription factor 2)
- DDX52 (DExD-box helicase 52)
- TYSND1 (trypsin like peroxisomal matrix peptidase 1)
- RRP12 (ribosomal RNA processing 12 homolog)
- GPANK1 (G-patch domain and ankyrin repeats 1)
- HERPUD1 (homocysteine inducible ER protein with ubiquitin like domain 1)
- NRIP1 (nuclear receptor interacting protein 1)
- CDC42EP3 (CDC42 effector protein 3)
- KMT5B (lysine methyltransferase 5B)
- ID1 (inhibitor of DNA binding 1)
- HNRNPA1 (heterogeneous nuclear ribonucleoprotein A1)
- ARID5B (AT-rich interaction domain 5B)
